Silenced gene: SEC14L4
Species: Homo sapiens
Database: CM4AI KOLF21J CRISPRi Gene Perturbation Atlas, Harmonizome

Up-regulated genes (242):
GNG13, MEIS1, KYNU, BICD1, HLA-DQA1, GSG1, LOC114841035, JAML, LYG2, ADAMTSL2, DGCR6, KCNRG, AMH, RPEL1, CIMIP2C, ARHGAP20, PDZRN4, TPPP2, TSEN15, TMPRSS11D, ZMYND12, GPAT3, HES3, ABHD12B, NR2E3,
DRG2, SCN10A, EBI3, SPAG6, SH2D4B, TRPV5, TREML2, UCP3, EGR2, SIRPB1, TRPV6, MAB21L4, DNM2, SLC26A7, KCNE1, FAM186B, NGEF, SUGCT, SLC22A8, GCSAM, C2orf78, IFT80, RTN4RL1, GSTO2, ADTRP,
EMP1, DRC3, FCN3, GPRC5D, ADAM29, PRR20G, HPCAL4, RGPD3, NR1D1, LATS1, LIPK, ZNF441, ZNF540, RASGRP4, ERVW-1, SPINDOC, TUB, AQP3, DNAH12, TTPAL, NT5DC4, LGMN, SLC25A45, IFITM10, C19orf73,
C1QTNF7, FIMP1, LCT, GPD1, SBSN, PDCD1LG2, PENK, KCNN2, STEAP4, CDK5R1, OIT3, PRRT1B, SLC22A13, RNF227, SP7, ZNF628, IRX3, UPK2, RIMKLB, CLDND2, GPR37, NSMCE4A, GSDMB, MUC19, C1QL2,
C2CD4A, ZBED6, KCNT1, CD19, OR52E5, LCLAT1, NME5, FBXO4, TPCN2, OR2A12, CFHR3, UGT1A10, CA9, CRTC3, MS4A4E, LYL1, ACHE, SLC28A1, EMILIN1, LKAAEAR1, SLC47A1, ZNF611, GNLY, FAM177B, BTBD19,
LY96, ALDH7A1, BTNL2, RSPH6A, P2RX2, EPO, TOMM20L, ADORA3, UBE2L5, ONECUT2, BATF2, ADRA1A, CDHR4, LAPTM5, LOX, LCN12, MYH15, FBXW11, PCDH8, REM2, PTPRE, AGTR1, OVCH1, PHACTR3, UNC45B,
GIPC3, LRRFIP2, SULT6B1, LOC112694756, SPINT4, FAM9B, CLNK, GAL, GIP, EXT1, CDCA5, RPL10, CCN6, DUOX2, SIGLEC16, CRB1, SHISA8, VSX2, CD53, MYL9, CNPY3, OR52A5, C1QTNF9B, CCDC92, ZFR2,
NOD2, KCNK15, FAM216B, MTIF3, SERTM1, ZNF132, TAS2R46, TBXA2R, GOLGA8M, MAP3K7CL, FCER1G, CXCL17, SLC52A1, INHBE, TRIM74, SLC22A25, DEPP1, XKRX, TMOD4, NLRP11, EPHX4, LAMB4, HPGD, SCRT2, RTL5,
SFRP5, HCRT, F2RL2, PDE6G, MICALL2, CRH, CEP295NL, NCR1, MYLK, CCDC152, CPLX1, CASS4, ATP1A4, RRM2B, IRX4, C1orf87, FPR2, RGS16, MED12L, CCR9, FAM194C, GUCY2D, CIROZ, ZNF804B, H4C2,
CSF3R, LIPJ, SPINK13, CYGB, RLN1, TNFSF4, CPO, MYPN, CDKN2B, BMP5, CD200R1L, COL17A1, OPRL1, HBA2, DNAAF1, GMNC, C10orf90
